Organism: Homo sapiens
Source: Harmonizome dataset NIBR DRUG-seq U2OS MoA Box Gene Expression Profiles
Set type: drug perturbation
Association: gene-drug perturbation associations by differential expression of gene following drug perturbation
Measurement: gene expression by RNA-seq

Increased expression (8):
- RPS16 (ribosomal protein S16)
- CRYAB (crystallin alpha B)
- RPL28 (ribosomal protein L28)
- HDAC5 (histone deacetylase 5)
- MVP (major vault protein)
- KRT18 (keratin 18)
- RPS11 (ribosomal protein S11)
- KRTAP3-1 (keratin associated protein 3-1)

Decreased expression (1):
GTF2F2

Set: OB-83-EA66_10uM
Dose=10uM, (S)-2-[((S)-3-Acetyl-thiazolidine-4-carbonyl)-amino]-3-[4-(2,6-dichloro-benzyloxy)-phenyl]-propionic acid, Cell Adhesion Inhibitors;Integrin alpha4beta1 (VLA-4) Antagonists targeting ITGB1 (Novartis, 9870468)
Link: https://pubchem.ncbi.nlm.nih.gov/compound/9870468
